Set: CPC005 MCF7 6H-gr 103691-10.0
Species: Homo sapiens
Database: Enrichr library LINCS L1000 Chem Pert
Set type: genes differentially expressed after treatment with a drug or compound
Resource: https://clue.io/

Up-regulated or higher (25):
- ADRA1A (adrenoceptor alpha 1A)
- DSG2 (desmoglein 2)
- TANK (TRAF family member associated NFKB activator)
- CEP68 (centrosomal protein 68)
- PRKD3 (protein kinase D3)
- ASB4 (ankyrin repeat and SOCS box containing 4)
- LOC440434
- IGFALS (insulin like growth factor binding protein acid labile subunit)
- HNRNPH2 (heterogeneous nuclear ribonucleoprotein H2)
- IL16 (interleukin 16)
- NOTCH1 (notch receptor 1)
- BNC2 (basonuclin zinc finger protein 2)
- CLU (clusterin)
- MIA2 (MIA SH3 domain ER export factor 2)
- CACYBP (calcyclin binding protein)
- PHC1 (polyhomeotic homolog 1)
- NAXD (NAD(P)HX dehydratase)
- CHERP (calcium homeostasis endoplasmic reticulum protein)
- STK39 (serine/threonine kinase 39)
- ECD (ecdysoneless cell cycle regulator)
- ENSA (endosulfine alpha)
- TIMELESS (timeless circadian regulator)
- ANKRD12 (ankyrin repeat domain 12)
- BATF (basic leucine zipper ATF-like transcription factor)
- ASPH (aspartate beta-hydroxylase)

Down-regulated or lower (11):
ABHD6 ACSBG1 AKTIP APOE ATXN1 CPS1 CPS1-IT1 CRY2 DDX17 GHITM GOLGB1
